Organism: Homo sapiens
Source: Enrichr library LINCS L1000 Chem Pert Consensus Sigs
Set type: genes differentially expressed after treatment with a drug or compound
Resource: https://maayanlab.cloud/sigcom-lincs/#/Download

Up-regulated or higher (247):
MAGEA6, HDGF, ATP2B4, VCAM1, EIF1AY, PIK3R1, PALLD, CAV2, CDC42EP3, PROM1, PRRG4, KRT5, PFN2, CXCL1, RCAN1, C2CD2, ADGRG6, NREP, PIK3CD, VLDLR, MITF, PTHLH, FOLR1, CCN1, MEIS2,
CAPG, FGFBP1, DIXDC1, PRKAR2B, ANXA1, VAT1, IL11, DEPTOR, S100A2, ADA2, TNFAIP2, CYP24A1, TRIB2, RHOB, PLOD2, ID4, KRT7, SEMA3C, PFKP, TPM2, TRIP6, NR4A1, S100A11, PCYOX1, PKD2,
ATP6V0E2, FGF13, ENC1, SUSD4, CTSZ, SMURF2, SPOCK2, CXCL3, PLCB1, ACKR3, MGAT2, KYNU, KDM5D, ALDH1A3, CXCL5, HLTF, NR1H2, CSRP2, CXCL12, AK1, CEP55, TPM4, TNFSF10, SLC25A14, NDRG2,
TRIM29, MT1F, CREB1, SUPT16H, SATB1, CENPE, TXNDC9, NNMT, OAT, PLAU, COL4A6, PLAUR, JUNB, SNCA, MT1X, HDAC9, SCD, NBL1, PTPRD, SIK1, NRIP1, HSPA2, RARRES1, FEZ1, TUBB,
BNIP2, TNNT1, THBS1, SC5D, REG3A, SCG5, LCN2, DEFB1, PER2, F3, TNC, CP, PDZRN3, PUF60, CSTA, ISG20L2, CD74, RNF130, SFRP1, MAD1L1, SUMO3, WDR41, CDC20, CXCL2, LAMC2,
CCNF, SLC15A2, KLF2, PLP1, CFB, MAT2B, GPNMB, AKR1B1, TSPO, PLK2, WFDC2, IL1R1, CXCL8, CD69, HLA-DQA1, PRPF4, IFITM3, CD40, TSPYL5, C1S, CSRP1, COL4A5, CCDC85B, UBE2C, GSDME,
TMEM185B, AOC1, SMG1, TAGLN2, ISL1, BPGM, CXCL6, MMP8, BUB3, JARID2, SSX2IP, WASL, SNAI2, YWHAH, HPRT1, CYP27B1, FLNA, IL6, DLGAP5, TARP, FXYD5, RGS4, INPP4B, MEIS1, CAPN1,
ARMCX2, SLC2A5, IFNG, NR1D2, WWTR1, MXRA7, KRT14, SLC16A4, ADGRL2, ADAMTS1, RFX5, ENPP4, TCN1, ARMCX1, MMP10, DSTYK, INHBA, DLD, C2CD5, NKX3-1, ARPC1A, MAGEA3, SLC4A4, CSGALNACT1, ODC1,
MMP7, TGM2, WWC1, GOLGA8H, POLE3, SPOCK1, CADM1, CYCS, SPATA20, ADAT1, NR4A2, FOS, ALCAM, RHOBTB3, GPM6B, CRYAB, TUBA1A, SELE, FABP7, IFRD2, LTF, SERPINB2, SVIL, PCOLCE2, KLF9,
FHL1, MBOAT7, DNTT, TMX4, PCP4, ZDHHC4, LPXN, CX3CL1, TOR1AIP1, EGR1, LAIR1, COL9A2, TFPI2, ANXA3, GNAL, CD81, CAST, AK4, OLFM4, G3BP1, AXL, NR3C1

Down-regulated or lower (248):
VWF, ATP6V1D, UQCRH, PLBD1, USP7, RASSF2, HSD17B2, DCN, LAP3, OAS3, F5, PPL, NTRK2, ABAT, APOC3, SPP1, PCCB, MEP1A, ADGRF5, FGFR3, SEC14L1, CCNL2, DOCK9, RPIA, LRP4,
SLC30A1, DLC1, BCL2L1, RASGRP3, GRIA2, MX1, DNM1L, STAB1, DAPK1, PRSS8, A2M, PPARG, ANGPTL4, CIAO3, SFTPC, MARK4, DCLK1, ISG15, GSTA1, FGG, APOA1, MEF2C, CDH5, PLCL1, SEPHS2,
SLC1A1, PLXDC1, ABLIM1, ISCU, SCG2, LPIN2, MYO6, ADM, FABP4, PCK1, STX3, NPTX2, CALCRL, FOXO1, TUBB2A, SELENOP, MORC2, AMDHD2, IRF7, BAD, CSF2RB, SULT1A1, PTPRN2, CALB2, SFTPB,
HIP1R, FILIP1L, ARHGDIB, LRRC41, SMC1A, PF4, CPA3, KANK1, FBXW7, CD99, MAFB, SERPINB6, TESC, KDM3A, AKR1C3, SFTPA2, ZSWIM8, CST6, PLIN2, FKBP5, TFRC, TUBB2B, WEE1, SOX9, RRS1,
PUDP, PLEKHF2, CDH1, ABCC3, SERPINA5, DNAJA3, PLA2G4C, TMC5, ACSL5, LGALS4, PLAAT3, GCH1, LMO2, SLC6A8, SERPINA1, SWAP70, SERPINB9, WSB1, TOX3, TIMM13, COPS5, SIRT3, ECI2, FNTA, PLCG2,
TMEM204, CAVIN2, RBM6, KCTD12, EPS8, KRT2, TGFBR3, KIF5B, PCSK5, IDE, BEX1, CD163, COL15A1, ATP5ME, PEG3, HLA-DOB, AGR2, GPC3, SPINK1, ITM2A, LYZ, HSPH1, CTSE, TMT1A, SCGB1D2,
DLK1, GADD45B, IGFBP2, IGF2BP3, ZBTB16, SCNN1A, TSPAN8, HSPA1A, IFI44L, RAD23B, RETREG1, SSBP2, ATP5IF1, SLC25A6, SFTPD, SCML1, CYBRD1, EIF1AX, CASP3, S100P, HOXB6, PCSK6, HOXC6, TBC1D4, CXCL13,
DPP4, FANCG, RFTN1, HOPX, UGDH, TFPI, EVA1B, SRGN, CYTL1, PELI1, CA12, TFF3, NELL2, NID1, HEPH, GATA2, HDC, SLC27A2, IFI6, SLC26A3, PHLDA2, SHC1, TPSB2, GDF15, HSPA8,
ZNF586, NQO2, CD55, NRN1, VDR, ZRSR2, PACSIN2, HPGD, APOB, TXNL1, RAMP1, EXOSC10, MERTK, PLEKHM1, SCGB2A2, SYBU, EPB41L4B, EMP1, HAL, ORC1, SPINK5, MAPK13, TPSAB1, SNAP25, ZMYND8,
ADGRG2, AICDA, FCGRT, ZNF211, EEF1A2, SIDT2, CD27, MKNK2, GAB2, RNASE1, TNFRSF17, ENTPD1, IMPA2, TEX10, F13A1, KRT1, DSG1, FLG, ABHD3, ACAT2, TALDO1, CLU, CYP4B1

Gene list: ARN-509
